Set: Procainamide (hydrochloride)_BT-474
Species: Homo sapiens
Database: Harmonizome dataset Tahoe Therapeutics Tahoe 100M Perturbation Atlas
Description: Procainamide (hydrochloride) perturbation in BT-474 cell line (Tahoe Therapeutics)
Set type: drug perturbation
Association: gene-drug perturbation associations by differential expression of gene following drug perturbation
Measurement: gene expression by RNA-seq

Increased expression (100):
ERBB2, VMP1, INPP4B, CATSPERB, PBX1, KAZN, ALCAM, TRIO, LGALS12, LMO7, TENM2, NAALADL2, TRPS1, ELOVL5, LRP1B, EHMT1, TC2N, DNAH14, BCAS1, GMDS, SRCIN1, ACSL3, YPEL2, TBC1D5, MSI2,
CEMIP, CTNNA1, THSD4, NAMPT, GSE1, SMCHD1, CCSER1, KIF16B, NEDD4L, CTNND1, PTK2, RERE, WWOX, BCAS3, DIP2C, SRSF1, ANK3, WAC, SHANK2, GPC5, IMMP2L, ITCH, HNRNPU, AGFG1, HIF1A,
UBE2E2, ABTB2, EXT1, LPP, SAMD12, CNTNAP2, ANKRD36C, ARHGAP32, MACROD2, AGAP1, ZFAND3, NRCAM, SLC24A3, MYO10, POLA1, GPCPD1, TRAPPC9, FOXP1, GPC6, CTNND2, MYO5B, FAR1, SIPA1L1, NFIA, PTPRK,
CENPP, NCAM2, VIPR2, DENND1B, PRKCH, TRPC4AP, USP3, TMEM87A, VPS13B, TBL1X, NFIB, ZFAND6, YWHAQ, AUTS2, ASAP1, PLCB4, CDC42BPA, MAML3, KIF13A, NFKB1, CADM2, CRIM1, MUC19, MSMO1, MED13L

Decreased expression (100):
RPL23, RPL19, GAPDH, ZMYND8, NDRG1, FTH1, FBXL20, ACTG1, MT2A, TMSB10, RPS3, ITGA3, SERPINA3, YWHAB, PABPC1, RAB7A, SCD, RPL35A, ASPH, SBF2, GRB7, GPRC5A, LOC112694756, PTMA, TMEM165,
ACSS2, LDHA, CANX, CALM1, PPDPF, SLC38A1, RAB22A, HSP90B1, CCNI, SRRM2, LOC102724023, FAM13A, LRRFIP1, RPS19, JMJD1C, PGK1, PRRC2C, P4HA1, KRT19, NCOA6, SMC4, RESF1, ANKRD12, PKM, P4HB,
VEGFA, S100A14, RPS6, UBE2H, FTL, RPLP1, KDM5B, IFI6, RPL12, UBC, KIAA1217, B2M, EGFR, NCOA3, ARIH1, ZFP36L1, POTEF, SMYD3, CLTC, RPL31, PSMB3, EEF2, ENO1, APPBP2, DYNLRB1,
RPL27A, TPT1, MYOF, GGNBP2, RPS24, LMNA, UBAP1, MTDH, RPS29, VAPB, EGR1, TMTC2, HLA-C, WSB1, FOXO3, KDM2A, ACTN4, MYL12A, RPLP0, MYL12B, GOLGA4, S100A9, PTPN12, ATP8B1, AZIN1
